LCL-161
Homo sapiens, Harmonizome dataset LINCS L1000 CMAP Chemical Perturbation Consensus Signatures

Set type: small molecule perturbation
Association: gene-small molecule associations by differential expression of gene following small molecule perturbation
Measurement: gene expression by L1000 assay

Decreased expression (1):
- GAPDH (glyceraldehyde-3-phosphate dehydrogenase)
